Organism: Homo sapiens
Source: Harmonizome dataset LINCS L1000 CMAP Signatures of Differentially Expressed Genes for Small Molecules
Set type: small molecule perturbation
Association: gene-small molecule associations by differential expression of gene following small molecule perturbation
Measurement: gene expression by L1000 assay

Increased expression (24):
- 1060P11.3
- ACAA2 (acetyl-CoA acyltransferase 2)
- ASS1 (argininosuccinate synthase 1)
- ATF3 (activating transcription factor 3)
- ATF5 (activating transcription factor 5)
- CDKN1A (cyclin dependent kinase inhibitor 1A)
- COL4A5 (collagen type IV alpha 5 chain)
- CYFIP2 (cytoplasmic FMR1 interacting protein 2)
- DDB2 (damage specific DNA binding protein 2)
- FILIP1L (filamin A interacting protein 1 like)
- FZD5 (frizzled class receptor 5)
- GDF15 (growth differentiation factor 15)
- GPX3 (glutathione peroxidase 3)
- GREM1 (gremlin 1, DAN family BMP antagonist)
- HSD11B1 (hydroxysteroid 11-beta dehydrogenase 1)
- HSDL2 (hydroxysteroid dehydrogenase like 2)
- MOSPD1 (motile sperm domain containing 1)
- PRKCI (protein kinase C iota)
- S100A9 (S100 calcium binding protein A9)
- SCNN1A (sodium channel epithelial 1 subunit alpha)
- SESN1 (sestrin 1)
- SLC30A1 (solute carrier family 30 member 1)
- TRIM22 (tripartite motif containing 22)
- ZMAT3 (zinc finger matrin-type 3)

Decreased expression (28):
- HEATR1 (HEAT repeat containing 1)
- NME4 (NME/NM23 nucleoside diphosphate kinase 4)
- PSPH (phosphoserine phosphatase)
- NRCAM (neuronal cell adhesion molecule)
- HS3ST1 (heparan sulfate-glucosamine 3-sulfotransferase 1)
- KRT7 (keratin 7)
- SERPINB2 (serpin family B member 2)
- HLA-DRA (major histocompatibility complex, class II, DR alpha)
- KRT6A (keratin 6A)
- GABRP (gamma-aminobutyric acid type A receptor subunit pi)
- BEX1 (brain expressed X-linked 1)
- TNC (tenascin C)
- VCAM1 (vascular cell adhesion molecule 1)
- CDCA4 (cell division cycle associated 4)
- XIST (X inactive specific transcript)
- MMP7 (matrix metallopeptidase 7)
- ANXA1 (annexin A1)
- AARS1 (alanyl-tRNA synthetase 1)
- IGL (immunoglobulin lambda locus)
- SCAND1 (SCAN domain containing 1)
- CD59 (CD59 molecule (CD59 blood group))
- FOSL1 (FOS like 1, AP-1 transcription factor subunit)
- FXYD3 (FXYD domain containing ion transport regulator 3)
- ALDH1A2 (aldehyde dehydrogenase 1 family member A2)
- IGFBP3 (insulin like growth factor binding protein 3)
- THBS4 (thrombospondin 4)
- TM4SF1 (transmembrane 4 L six family member 1)
- ALDH1A1 (aldehyde dehydrogenase 1 family member A1)

Gene set: BRD-K18724229_-666_A375_6.0_h_10.0_um
